Gene set: CPC006 RMUGS 6H-BRD-K92317137-10.0
Species: Homo sapiens
Database: Enrichr library LINCS L1000 Chem Pert
Set type: genes differentially expressed after treatment with a drug or compound
Resource: https://clue.io/

Up-regulated or higher (177):
AASS ABCA5 ABCD3 ADAM11 ADH5 AK2 AKR1B1 ALX3 AMDHD2 ANGPTL2 ANKRD12 ANKRD36BP2 ANO10 ANXA11 AP2S1 APEH APOE APPBP2 AQP1 ARHGAP28 ARHGAP33 ARHGAP35 ARL6IP1 ASIC2 ATG4B
ATP11A ATP2B3 ATP5F1D ATP5MJ ATP8B4 AURKA BAIAP2 BAP1 BATF BCAN BCLAF1 BHMT BIN2 BTN2A2 C11orf71 C1QA C1QB C2orf42 CA12 CACNA1I CASP6 CBFA2T2 CCDC59 CCKBR CCL25
CCR9 CD44 CDC16 CDC27 CDC40 CDC42 CDH6 CENPC CEP104 CETN1 CHD7 CHD8 CHMP6 CIAO3 COL2A1 COPZ1 COPZ2 CYLD DCLK1 DICER1 DISC1 DOCK6 DSG2 DTL DUSP5
EDEM3 EED EIF1AX EIF2B3 EML3 EN1 EPS8L1 FAM149B1 FGA FNBP1 FOXC2 FZD3 GABRB3 GALNS GK2 GLP2R GOLGA2 GP2 GPATCH1 GPR107 GPR22 GTF2E2 GYS1 HADHA HEMK1
HMOX1 HNF4G HNRNPAB HOXA1 HSP90B1 HSPH1 HTR3A HTR5A HUNK ICAM3 IGFBP6 IGHM ITGA2B JPT2 KAT7 KCNK7 KHDRBS3 KIF18B KLF3-AS1 KLHL21 KXD1 LAP3 LSM14A MAPK11 MEAK7
MELK MPIG6B MYOZ2 NABP1 NOP16 NOTCH1 NOX4 NPTN NPTX1 NREP NRG1 OPRM1 OR10H2 PAGR1 PGR PGRMC1 PHGDH PKP3 PPIL2 PRCP PRKAG2 PRY PTK2B PTPRF REEP5
REG1CP RETREG2 RFC2 RRAGA SEC61A2 SH3BP5 SIRT3 SLC26A1 SMG7-AS1 SMNDC1 SMYD3 SNTB2 ST18 STUM SUB1 TCERG1 TCP10L3 TMEM97 TMT1A UBE2C UBE3B UBQLN2 UTP14A VWA7 WASHC3
ZC3H7B ZRSR2

Down-regulated or lower (50):
- ABHD2 (abhydrolase domain containing 2, acylglycerol lipase)
- ADAM28 (ADAM metallopeptidase domain 28)
- ANGPT2 (angiopoietin 2)
- ANK1 (ankyrin 1)
- ANKRD26 (ankyrin repeat domain 26)
- AQP1 (aquaporin 1 (Colton blood group))
- ARAP2 (ArfGAP with RhoGAP domain, ankyrin repeat and PH domain 2)
- ASPN (asporin)
- ATP2A3 (ATPase sarcoplasmic/endoplasmic reticulum Ca2+ transporting 3)
- BLNK (B cell linker)
- BLOC1S1 (biogenesis of lysosomal organelles complex 1 subunit 1)
- BPIFA1 (BPI fold containing family A member 1)
- CAPRIN2 (caprin family member 2)
- CCDC33 (coiled-coil domain containing 33)
- CCDC40 (coiled-coil domain 40 molecular ruler complex subunit)
- CCDC88A (coiled-coil and HOOK domain protein 88A)
- CDC42EP1 (CDC42 effector protein 1)
- CHD3 (chromodomain helicase DNA binding protein 3)
- CLINT1 (clathrin interactor 1)
- COPB2 (coat protein complex I subunit beta 2)
- CRB1 (crumbs cell polarity complex component 1)
- CUL5 (cullin 5)
- CYP1A2 (cytochrome P450 family 1 subfamily A member 2)
- DCP1A (decapping mRNA 1A)
- DCPS (decapping enzyme, scavenger)
- DSP (desmoplakin)
- DUSP1 (dual specificity phosphatase 1)
- DYNLL1 (dynein light chain LC8-type 1)
- EBP (EBP cholestenol delta-isomerase)
- EFCAB14 (EF-hand calcium binding domain 14)
- EHD1 (EH domain containing 1)
- EIF1AX (eukaryotic translation initiation factor 1A X-linked)
- ELK4 (ETS transcription factor ELK4)
- ETF1 (eukaryotic translation termination factor 1)
- GLRX (glutaredoxin)
- GNA12 (G protein subunit alpha 12)
- GNPAT (glyceronephosphate O-acyltransferase)
- GTF2IRD1 (GTF2I repeat domain containing 1)
- HAND2 (heart and neural crest derivatives expressed 2)
- HESX1 (HESX homeobox 1)
- IDUA (alpha-L-iduronidase)
- IFNA2 (interferon alpha 2)
- PUM2 (pumilio RNA binding family member 2)
- TAOK2 (TAO kinase 2)
- TNFRSF21 (TNF receptor superfamily member 21)
- TNFRSF4 (TNF receptor superfamily member 4)
- ZWILCH (zwilch kinetochore protein)
- ZWINT (ZW10 interacting kinetochore protein)
- ZXDB (zinc finger X-linked duplicated B)
- ZXDC (ZXD family zinc finger C)
